CPC005 MCF7 24H-ro 90-7501-10.0
Homo sapiens, Enrichr library LINCS L1000 Chem Pert

Set type: genes differentially expressed after treatment with a drug or compound
Resource: https://clue.io/

Up-regulated or higher (31):
REEP5 LHCGR OR7A5 OGT CDC14B NEU2 MAP7D3 KCND3 ENPP1 IL6ST INTS9 ZNF148 CUL9 ABR HLA-DRA KCNK5 YME1L1 UCP3 CYLD PGGT1B PGAM1 TSKU CDK18 AGPAT5 CYP2E1
ABI2 ITGA10 RPS6KB1 HUS1 ITCH LAMC3

Down-regulated or lower (15):
H3C11, POP4, ENSA, HCN2, CAT, DAXX, ATXN7L1, GM2A, NRF1, EIF2B3, TATDN2, MTNAP1, DNAJB5, GABRR2, OXCT1
